ADAMTS5
Homo sapiens, Harmonizome dataset LINCS L1000 CMAP CRISPR Knockout Consensus Signatures

ADAM metallopeptidase with thrombospondin type 1 motif, 5. This gene encodes a member of the ADAMTS (a disintegrin and metalloproteinase with thrombospondin motifs) protein family. Members of the family share several distinct protein modules, including a propeptide region, a metalloproteinase domain, a disintegrin-like domain, and a thrombospondin type 1 (TS) motif. Individual members of this family differ in the number of C-terminal TS motifs, and some have unique C-terminal domains. The enzyme encoded by this gene contains two C-terminal TS motifs and functions as aggrecanase to cleave aggrecan, a major proteoglycan of cartilage. [provided by RefSeq, Jul 2008] (NCBI Entrez Gene Database, 11096)

Link: https://ncbi.nlm.nih.gov/gene/11096
Set type: gene perturbation
Association: gene-gene associations by differential expression of gene A following perturbation of gene B
Measurement: gene expression by L1000 assay

Increased expression (250):
GAPDH, RGS4, KCTD12, FGFR2, LSM5, RBM47, GPER1, CD93, SOCS1, CA2, ALCAM, KCNJ15, DNAJA3, RCBTB2, HACD3, AQP1, REEP5, LPCAT1, MECOM, GBP1, TIMM9, RGS5, LTF, NCF1C, COL4A3,
RUFY3, HMGB2, LMO2, STC2, EIF4G1, F13A1, MEF2C, S100A12, FGR, C4BPA, CD14, TNFSF10, S100A9, WSB1, CPE, TBC1D4, DOCK9, RAPGEF5, IFI30, SKAP2, PCDH9, GIMAP6, RGCC, KRT7, ARNT2,
MGP, PLXNC1, POU2AF1, SERPINA1, HMGCS1, CCP110, CHI3L2, LY96, TLK2, MYBPC1, LAMP3, CCDC92, SFTPB, SERPINB4, LYN, ASCL1, PTER, CD163, CLEC2B, PODXL, YME1L1, GRB7, SLC2A5, RB1, IL1RN,
CEBPA, TMT1A, SDC2, ATAD2, AGTR1, EDN1, DKFZP586I1420, NEAT1, RPIA, SERPINB2, CHSY1, HS3ST1, SH3YL1, PEG3, MET, SFTPA2, C2CD5, FPR1, CADPS2, NDUFC1, SFTPC, MTUS1, SNAPC1, DSC2, ANXA3,
GATA3, EMCN, ZWINT, CHI3L1, COXFA4L2, ATP8A1, CSNK1A1, FAM120A, NSD2, GABRP, CDH5, NUPR1, KRT6A, GALNT10, MTCL1, NTRK2, LAT2, TAGLN, ASXL2, PKIA, REV3L, VNN2, HMGCS2, FZD6, NISCH,
TBC1D31, TYMS, HSPA4L, JCHAIN, ENG, RNF128, RTN3, ZFP36, TSPAN12, DRAM1, ZMIZ1, PROM1, DPYD, S100A8, CEACAM6, CDKN3, DNAJB6, SEC14L1, RBBP8, PRSS12, HNRNPA3, PRC1, JADE1, OXTR, COLEC11,
CRK, SLBP, CHN1, RNF19A, NEFM, GSTA1, SRGN, ALDH1A1, CCL15, PLPP3, GOLGA8H, GCH1, DCPH1, SKP2, CD300A, ID2, NNT, RIDA, DSP, IARS2, SELENOP, AQP4, TCAF1, PURA, IGFBP4,
TJP2, HK2, ABAT, PIP5K1B, AHDC1, VPS13A, GNAQ, DAPK1, ARID1A, GALNT3, CDH11, ENC1, PLK1, MARCKS, ST6GALNAC2, CHD9, FAIM, FABP4, SETD5, CCNF, WASL, PNN, SERPINB3, PCLAF, PLEK,
ZSCAN31, BASP1, RNASE6, DIO1, CD40, GNA13, RETN, NOAZFP, TLR5, TPD52L2, GSE1, EDEM3, BDH2, NUP107, SFTPD, GBE1, CYTIP, SQLE, TRIB2, FCGR3B, RRM1, CTSH, SGMS1, OPN3, FLT1,
NUP62, BHMT, DNMT1, SCAF4, ATP1A1, CRABP1, HNRNPA2B1, PARD3, MYO1B, LYZ, E2F8, GJA1, NFATC3, BAZ2B, SAP30, ANXA10, ADCY7, CTDSPL, F5, IL6ST, PPP1R14B, CANX, CYBB, KLHL9, VEGFC

Decreased expression (250):
APOD, CD9, SPOCK1, TMEM158, CES1, CHKB, PHLDA1, DNAJC12, POLR2D, PMEPA1, HLA-DQA1, STEAP1, FN1, MSMB, CHRDL1, CRIP1, KRT18, SORBS1, L1CAM, TCIM, LCN2, TNFAIP3, VWA5A, PLA2G2A, TSC22D1,
COL6A2, REG1A, ARPP19, S100A10, BIK, TUBB2A, CST1, HOMER2, CEMIP, NDN, CYB5R2, AKR1C3, ASS1, NNMT, ECM1, TGFBI, ARHGAP32, IFITM1, GPC1, SLC35A3, CD44, GNAS, TRPM4, PRF1, SCNN1A,
NPTX2, AP1S1, CARD10, COG5, PRR5, PIM1, AMIGO2, MCOLN1, SERPINE2, ABHD6, OLFM4, FAM50A, EGR3, THBS4, RELB, INA, NUDT11, TFPI2, NFKBIE, COL6A1, REG3A, AXL, PPP1R1A, COL9A3, CEACAM1,
DES, PHLDA2, DHDDS, NBL1, CAST, DLD, IL1R1, CTH, ELF3, KRT20, NKX3-1, C2CD2, PCK1, PDCD4, TMOD1, SSR4, PLAAT3, REG1B, IGFBP5, KLK3, DDA1, CD2, OPTN, COL15A1, SESN1,
PLPP2, SLC12A2, RGS10, ARG2, PON2, DKK3, R3HDM4, KLK2, PDE2A, ASB9, FCMR, MMD, CILP, BIRC3, ASNS, C1QTNF3, TUBA1A, NOSIP, RAP2C, NPAS2, VPS72, PDGFRL, AVPI1, PERP, DNM1L,
CETN2, DHRS2, ABHD4, BSG, BTG3, LCP1, ZMYM2, TIMP3, NCAM1, CAMK2N1, DHRS11, AHNAK2, PPM1B, LMCD1, TRMT2B, FBLN1, ZW10, LILRA4, GMPR, LTBP4, RNF144A, TOB1, SERINC5, SORT1, RAMP1,
AZGP1, ACP3, LGALS3, LEFTY1, MICAL2, SLC26A2, G0S2, C1S, PCSK1, SEC14L2, ADGRG2, SLC5A6, ANGPTL2, PYGB, C1R, TGFBR3, LBH, HSPA1A, TUFT1, PIN1, NPY1R, CLCA1, GOLT1B, TRAF5, SMTN,
UPP1, BET1, SINHCAF, WFDC1, COMP, JUNB, UGDH, ORC5, TPM2, CBR3, JADE3, INSM1, MUC16, DEFB1, SEMA4C, MDK, CEP57, ASPN, CDKN1C, PTGDS, SCAND1, RRAS, PDE9A, ZBTB16, CTSC,
AKR1C2, MYO5C, BIRC2, MGLL, DGKA, RPP40, PLA1A, THBS2, IGFBP6, OSR2, ABCG2, FASN, MFGE8, SMOX, MOCOS, EIF5A, PLTP, NPTXR, CFD, MAN1C1, TIMP4, ZFP36L1, INHBA, YPEL5, CRYBG1,
TAX1BP3, TNS1, TSPAN1, IDS, KLRB1, RNF125, SH3GLB2, CCR7, CD3D, MAP4K4, PLEKHA5, CD8A, PKIG, IL2RG, EMP1, CTSW, ALDH1A3, PCCA, LDOC1, PRUNE2, FNTA, ALDH3A1, NPR1, PDZK1IP1, PTP4A1
